BD-59-MG06_1uM
Homo sapiens, Harmonizome dataset NIBR DRUG-seq U2OS MoA Box Gene Expression Profiles

Dose=1uM, Resiquimod, TLR8 Receptor Agonists;Interferon Inducers;TNF-alpha Production Inducers;TLR7 Receptor Agonists targeting TLR7, TLR8 (Novartis, 159603)

Link: https://pubchem.ncbi.nlm.nih.gov/compound/159603
Set type: drug perturbation
Association: gene-drug perturbation associations by differential expression of gene following drug perturbation
Measurement: gene expression by RNA-seq

Increased expression (3):
- GNAS (GNAS complex locus)
- RHOG (ras homolog family member G)
- SNU13 (small nuclear ribonucleoprotein 13)
